Gene set: CPC007 VCAP 6H-BRD-K39345836-10.0
Species: Homo sapiens
Database: Enrichr library LINCS L1000 Chem Pert
Set type: genes differentially expressed after treatment with a drug or compound
Resource: https://clue.io/

Up-regulated or higher (34):
- AASS (aminoadipate-semialdehyde synthase)
- AKAP9 (A-kinase anchoring protein 9)
- ALDOB (aldolase, fructose-bisphosphate B)
- AMZ2 (archaelysin family metallopeptidase 2)
- BNIP3 (BCL2 interacting protein 3)
- CDH3 (cadherin 3)
- CEP97 (centrosomal protein 97)
- DICER1 (dicer 1, ribonuclease III)
- EDA2R (ectodysplasin A2 receptor)
- HSP90B1 (heat shock protein 90 beta family member 1)
- LAX1 (lymphocyte transmembrane adaptor 1)
- LYRM1 (LYR motif containing 1)
- NPEPL1 (aminopeptidase like 1)
- NQO2 (N-ribosyldihydronicotinamide:quinone dehydrogenase 2)
- PCLAF (PCNA clamp associated factor)
- PKLR (pyruvate kinase L/R)
- PLXDC1 (plexin domain containing 1)
- PLXNA1 (plexin A1)
- PPP1R14B (protein phosphatase 1 regulatory inhibitor subunit 14B)
- PTK2B (protein tyrosine kinase 2 beta)
- RB1 (RB transcriptional corepressor 1)
- REEP4 (receptor accessory protein 4)
- RFPL2 (ret finger protein like 2)
- RPA1 (replication protein A1)
- RPL18 (ribosomal protein L18)
- RREB1 (ras responsive element binding protein 1)
- SLC29A1 (solute carrier family 29 member 1 (Augustine blood group))
- SLC3A2 (solute carrier family 3 member 2)
- SPINK2 (serine peptidase inhibitor Kazal type 2)
- SRC (SRC proto-oncogene, non-receptor tyrosine kinase)
- SYNGR3 (synaptogyrin 3)
- TMEM258 (transmembrane protein 258)
- WNT7A (Wnt family member 7A)
- WSB2 (WD repeat and SOCS box containing 2)

Down-regulated or lower (15):
ADM, API5, APMAP, BTRC, CALHM2, CALM1, CCHCR1, COX7C, CPA2, DCAF6, ENPP1, GAR1, GPR88, KAZALD1, MIF
